Organism: Homo sapiens
Source: Enrichr library RNAseq Automatic GEO Signatures Human
Set type: genes differentially expressed between conditions of a GEO RNA-seq study

Up-regulated or higher (250):
POLR2L, FIBP, AIMP2, PTDSS1, DCLRE1C, NUDT19, AC004057.1, AAR2, PRKAG1, OGFOD1, NME1, COMMD1, ADCK1, TRMT10C, NDUFS5, ASF1A, ARL2BP, ACAD8, CCNE1, POLR1E, UQCR10, CCT3, TADA2A, POLR2G, TSEN2,
MIPEP, ELAC2, TSFM, THEM4, RABIF, HSD17B10, DPH3, ATIC, SAC3D1, GPHRA, ARPC4, ECE2, PEBP1, HIGD1A, CDK5, MRPS23, CFAP68, DDA1, INTS9, BTF3L4, ANAPC7, FLAD1, PIGW, PIGM, APEX1,
CXXC4, PSMB5, NDUFAF6, SDHAF2, FANCE, COG2, DHX57, PXMP2, CIB2, CCDC102A, SCCPDH, UBLCP1, URM1, VPS35L, ELP6, TTC4, FAABTP, PPCDC, BANF1, ARHGDIB, HCLS1, RP11-2C24.9, EIF3L, CCDC192, ABRACL,
CLSPN, ANKHD1-EIF4EBP3, R3HCC1, GTF3C6, MON1A, MORN2, GSTM4, PRORP, AMACR, MRPS27, DFFA, CPSF3, GFUS, SRP9, SAE1, PSMC5, MRPS16, RPP40, CCZ1, NDUFV3, RAD51C, COQ9, PGD, GPATCH11, SPRN,
UNG, PCYT2, LIN52, FKBP3, TSEN15, ICMT, PDCL3, UBL7, SLC1A4, KAT14, GNA12, ZNF428, TNFRSF17, RPS26, PSMD9, ERAL1, RPL7L1, PATZ1, AARSD1, RHBDD2, VMA12, CMTM6, PEPD, QARS, PNPO,
NSL1, WDR18, TOE1, TIGAR, RNF115, PHF23, TST, BDH1, ARPC5, PSMD1, RPS26P6, CFL1, ILF2, PYM1, COQ4, CIAPIN1, TIMM23, UTP14A, MAGEF1, IPO4, ACTR1A, VPS33A, H1-12P, XRCC5, NDUFAF4,
ATP5F1A, TARBP2, SHQ1, CTD-2192J16.20, LANCL2, NUDC, ATP6V0D1, PDHB, WDR77, FAM217B, RP4-583P15.15, FDXACB1, MTG1, ATP6V0E2, NUTF2, RNF25, MYL6, POLR1F, BORCS7, HEATR3, HMOX2, GDAP1, HIBCH, MRFAP1L1, MDH1,
METAP1D, TIPE2, NMT1, SFXN4, LSP1, NIFK, NRDE2, RCL1, PAQR8, SLC46A3, GCSHP5, IFT56, BUB3, MUTYH, MRPL16, RBM45, NABP2, POP5, SUOX, ZNF32, SKP1, TP53, CHST10, TSN, TP53RK,
NDFIP2, RUVBL1, ITGB1BP1, DYNLL1, MRPL35, RBBP4, SLC25A12, SIRAL1, HCCS, CASP3, COPS9, ELAC1, SETMAR, GBA1LP, AIFM1, MCM3, MRPS11, RBM3, SAAL1, ADK, TRUB2, CENPS, C12orf57, CTPS1, BRK1,
SAMM50, SMARCAL1, RRP36, TIMM8A, OSGEP, RMDN2, ATRIP, CSPP1, CTSC, RPSAP41, AVEN, CNOT10, TOR1A, NUDT5, DNAJC30, LBHD1, COX14, PEX11B, ZC3HC1, AAGAB, TXNDC9, AC007906.1, RSU1, L3MBTL2, UBAC1

Down-regulated or lower (250):
AANAT, AC004985.12, AC141272.1, ADD2, ADGRB1, ADIRF, AFF4, AGO2, AGRN, ALDOAP2, ARHGAP8, ARHGEF4, ARK2N, ARL5B, ARMCX3, ASTL, ATF3, ATP6V1G2-DDX39B, ATP7A, BACH1, BCL2, BEGAIN, C11orf96, C2CD2, CACNA1F,
CACNA2D2, CAVIN1, CCNI2, CD55, CD69, CDC42EP5, CDKN1C, CFAP45, CH17-60O17.5, CH17-8C20.5, CILP2, CIMAP1A, CKB, CLCN6, COL7A1, CREBRF, CRY2, CSGALNACT2, CTB-50E14.5, CTC-432M15.3, CTD-2010I16.1, CXCL8, D2HGDH, DASS-161H22.6, DDX50P1,
DNHD1, EEA1, ELFN2, ESR2, FABP3, FAM131A, FAM169BP, FAM20A, FAM8A1, FBXO11, FER1L5, FGFRL1, FIBCD1, FKBP14, FLCN, FNIP2, FOS, FOSL2, FOXO4, FP325331.1, FRMD3, FTH1P10, FTH1P8, G0S2, GAL3ST2,
GALNT2, GAPDHP59, GAPDHP67, GOLGA2, GOLGA2P11, GOLGA6L4, GPR152, GPR153, GPR157, GPR35, GRID2IP, GSG1L, HBP1, HCG4P11, HES4, HLA-G, HLA-W, HSPG2, HYPK, IGHD3-10, IGHV1-18, IGHV3-64, IGHV3-73, IGHV3OR16-9, IGLV1-44,
IPMK, IQGAP2, IZUMO4, JAG2, JUN, KDM6B, KIF3A, KIRREL2, KLF9, KLHL15, KLHL28, KRT8P11, L1CAM, LDLR, LILRB5, LMTK3, MAFF, MBNL2, MDM4, MNMIP1, MPP7, MUC5B, MXD1, MYBPC2, N4BP2L1,
N4BP3, NAMPT, NAMPTP1, NBEAL1, NDEL1, NEMP1, NEU4, NEURL3, NEUROG2, NFKBID, NKAIN4, NLRP1, NONOP2, NPTXR, NR1D1, NR4A1, NR4A3, NUMBL, NUS1P1, OSGIN1, OTUD1, PAIP2B, PANX2, PCBP3, PCGF5,
PDXDC1, PDXDC2P, PER1, PHF1, PHF3, PHLDB3, PIM3, PKD1P6, PLEKHA8, PLEKHN1, PLIN1, PLXNA3, PNCK, POFUT2, PPFIA3, PPP1R15A, PRELID2, PRSS53, PRXL2B, PTAR1, PTENP1, PXDC1, RAB11FIP5, RBAK, RBM15,
RCN3, RESF1, RFC1, RGL3, RICTOR, RIT1, RLF, RP11-188C12.2, RP11-212D19.4, RP11-294C11.2, RP11-299H22.3, RP11-299H22.4, RP11-314N13.10, RP11-434D2.11, RP11-574F21.3, RP11-575G13.2, RP11-5A19.5, RP5-1021I20.4, RP5-862P8.2, RPL23AP97, RPSAP26, SAXO4, SDCBP2, SEC24A, SESTD1,
SFXN3, SH2D5, SINHCAF, SLC16A11, SLC25A25, SLC2A14, SLC41A1, SLC6A8, SLC9A3, SNRPGP14, SOCS3, SOWAHA, SOX8, SPHK1, STARD9, TAMALIN, TBC1D3K, TCP11L2, TEAD2, TENT4A, TGM2, THRA, TIPARP, TMEM63A, TMF1,
TMPRSS6, TNFRSF13B, TNFRSF14, TNNT3, TNXB, TRIM7, TSNARE1, TUBB3, UAP1L1, UBE2SP1, UBE2SP2, UPP1, USP12, USP28, USP37, UTS2, UVSSA, WDR86, YPEL2, ZBTB25, ZBTB34, ZBTB41, ZBTB43, ZNF460, ZNF699

Set: Phenotypic Large Deletion 22Q11 GSE76922 1
Study: GSE76922
